Organism: Homo sapiens
Source: Enrichr library L1000 Kinase and GPCR Perturbations
Set type: genes differentially expressed after knockdown, knockout, mutation or overexpression of the named gene
Resource: https://clue.io/

Up-regulated or higher (300):
ABCC5, ABCD2, ABHD8, ADCY1, ADGRE1, ADGRE3, ADGRL1, AGFG2, AKAP17A, ALDOAP2, AMELY, ANAPC13, ANKRD40CL, AOC2, AP3S2, ARK2N, ASB6, ASMTL-AS1, ATG2B, ATOH1, ATP2B3, ATXN3, ATXN7L1, AUH, AVL9,
BCL11B, BET1L, BTN2A3P, BTNL8, C5AR2, CA1, CACTIN, CAMKMT, CCDC170, CCDC186, CCN2, CCZ1, CD2BP2, CD6, CDC14A, CDC42EP2, CDS1, CDX2, CEBPZ, CEP290, CEP63, CES3, CFAP43, CFAP70, CFAP74,
CHRND, CLEC4E, CNOT1, CNOT4, CPT1A, CPVL, CRHR2, CST8, CXXC1, CYLC1, DAPK2, DCHS2, DDX19A, DDX42, DKFZP434A062, DNAH3, DNAJC3, DNM2, DOCK1, DOCK5, DPF1, DPP6, DRC11, DSCAM, DTNB,
DUOX1, ECE1, EDRF1, EFR3B, EHMT1, ENTPD7, EVI5, EXOC7, EXTL3, FAM120C, FAM186A, FASTKD4, FBXL18, FBXO38, FGF18, FN3K, FOCAD, FOXP3, FUT2, FYN, GARRE1, GDPD2, GFRA2, GJB4, GLMN,
GLP2R, GOLIM4, GPR4, GRTP1, GTF3C5, GTPBP10, GUCY2C, GYS1, HCRT, HERC2P3, HIF3A, HNF4G, HS2ST1, HUS1, IBA57, IFNA10, IFNA6, IFT140, IGF2-AS, ING2, INPP4A, IQCE, IVD, KDM5B, KHDC4,
KIAA0513, KIAA1549L, KIF5A, KLHL21, KLK14, KTN1, LARS2, LATS1, LHX1, LIMK2, LINC00328, LINC01963, LIPE, LOC100506162, LOC389906, LOC441601, LOC57399, LOC647070, LRRC37BP1, LRRC61, MADCAM1, MAGEB4, MAPK8IP2, MBD2, MBTPS1,
MC2R, MCM3AP, MED14, MELTF, MEP1A, MIER2, MISP, MLL4, MSH3, MTA2, MTMR8, MTNR1A, MYCN, MYL5, N4BP1, NABP1, NADK, NHLH2, NMT1, NR1I2, NR2F6, OBSCN, OSBPL7, PACS1, PAK6,
PC, PCDHB11, PCDHGA1, PCDHGA3, PCDHGA8, PCDHGB6, PCYT1A, PDCD11, PDE3A, PHAF1, PHF3, PIK3R4, PINK1, PIWIL1, PIWIL2, PLA2R1, PLEKHA8P1, POLR1F, POLR2A, POLRMT, PPARG, PPEF2, PPP2R2D, PPP4R2, PREX2,
PRKAA2, PRKACA, PRKAR1B, PSMD2, PTGS2, PTPN12, PTPRJ, QPCTL, QSER1, R3HCC1L, RAB11FIP1, RANBP10, RAPGEF1, RARS2, RASIP1, RASSF8, RBBP9, RDH5, REST, RGP1, RHO, RNF8, RPS28, RREB1, RRN3P1,
RUNX2, SAFB, SBF1, SBNO1, SCAND2P, SCAP, SCGB2A1, SH3TC2, SHH, SIPA1L1, SLC14A2, SLC35F5, SLC4A5, SLC4A7, SLC6A2, SLIT3, SMG6, SNTB2, SOAT2, SPATA6L, SPP1, SPRED2, SPRY4, SPTLC3, SSX5,
ST6GALNAC2, STEEP1, STK38, SYK, TBC1D13, TBC1D2B, TBKBP1, TBX10, TCFL5, TDRD3, TECPR2, TEX261, TIMCC, TIMM50, TIMM8A, TLN2, TLX2, TMC7, TMEM242, TMF1, TOM1L2, TPSG1, TRIM27, TYRO3, UNC5C,
VDR, VPS13B, VPS13D, VPS26C, WDR25, WDR55, WNT1, WNT7A, XIAP, YBX2, YEATS2, YY1, ZBTB7B, ZBTB7C, ZC3H14, ZC4H2, ZER1, ZHX3, ZNF205-AS1, ZNF286A, ZNF391, ZNF484, ZNF549, ZNF550, ZNF614

Down-regulated or lower (300):
SH3BP2, DNAJB12, ARHGAP11A, NAGLU, MYT1, KRT32, F10, TDG, PCGF1, WRNIP1, TMPRSS5, RAD51AP1, MAP3K13, PDLIM4, DCLRE1B, CMKLR1, OXCT2, FBXO24, PKDREJ, DLK2, LHB, LOC100294145, COL4A4, ALX3, NCR1,
FGF6, THOC5, OCLM, SHBG, RTEL1, ESS2, GNB5, NR0B1, TBX4, KPNA1, MLLT10, HTR1A, RPL41, LINC01711, F11, GPATCH4, CACNB1, SCLY, PCSK6, KDM8, OR6A2, MRE11, GALK1, SLC15A1, GTSE1,
POLR2L, RPL27, TRPC4, SGCD, DAO, OR7A17, TBX6, CPEB3, ONECUT1, SCTR, DAB1, RPS12, OPRL1, NPAP1, CABP5, PAX3, AURKA, DOCK10, VWA7, NUBP2, RPL18, CCDC134, GFRA3, AGR2, PPARD,
CCT8L2, ASIC4, MMP16, KIR2DS1, PCDH11X, EIF4E2, KLHL29, SAMD4A, ERI3, FOXD3, GRM6, VIM, PRO2012, APOL5, COL4A3, OSBP2, RPS29, MPHOSPH9, CUL5, TIMP1, CADM4, PCBD1, GPR137, KCNC2, ETV6,
CACNA1B, TRGV5, ASB1, FLJ20712, MYCT1, RNF185, CRX, RHEB, INTS1, CHRNE, FBXO22, CKS1B, H4C13, NPPA, DIO3, MCRS1, ATF7IP, NR1I3, RPL30, OR2S2, RPL23A, KBTBD4, RPS24, LOXL3, GLRA1,
NSL1, RPL10, KIR2DL4, RPL17, GNAT1, TTLL5, GIPR, GPLD1, HOXC5, PSMB5, TXNRD2, LPGAT1, UBAP2L, CRYGB, XCR1, DEPDC5, FLJ11710, TUBA1A, C14ORF56, EEF1G, ESRRA, NT5M, ABCC8, CEP164, RPS3A,
PIGO, YIPF4, TOP3B, THTPA, NUP54, FETUB, MEST, RPS27, ITGB3, DYM, WIF1, POLR3F, MAP3K20, SMAD4, ETV3, CENPO, SLC4A2, ACHE, ODR4, MIR600HG, NCAPH, RARB, MBL1P, POLG, H2BC14,
CCIN, RFTN1, FRMD8, KLHL22, CNOT9, NRL, RPS17, YBX3, CACNG1, IFNAR2, PRKAG2, MED8, MASP2, UCP3, ZNF35, ZNF410, KIF24, FASTKD2, EFNA5, ARR3, CACNA1S, CNTLN, IKZF2, IL3, CRIP1,
PFN1, NEUROG1, RENBP, RPS4X, MOS, LIN7B, TRAIP, PPP1R12B, CHIA, BICDL1, CNTN5, SLC5A4, PRODH2, SORCS3, CHRNA10, PCDHA10, ETV2, BAG3, ZNF771, DST, METTL4, ZNF221, RPL32, TAS2R7, NUDT7,
RPS6, MTNR1B, C8A, RPS13, KSR1, XKR8, RMND5B, DDX47, PIGC, RPS14, CACNA2D1, DRICH1, NCAPH2, LIMK1, TRIM17, IDUA, PLK4, SLC22A7, FAF1, DNAJC8, EVC, RRP8, RPL21, TSPAN9, ADM2,
RPL9, SRCAP, ZNF639, GAL3ST1, SLC49A3, GMEB1, LINC02249, RPS15A, SLC7A4, AGFG1, RPS18, CHTOP, CFL1, PGK2, CDKL5, CYP2A7P1, RAC3, GRIK2, ANKMY1, POU6F1, BRF1, DUS2, FGF23, GCGR, SLC22A2,
PEG10, SPART, CSRP1, H3-4, RDH8, CENPI, RBFA, CUL2, RPLP1, FGF22, RPS15, KRTAP5-9, KAT8, COIL, LIMS3, RHPN1-AS1, RLBP1, SMPD2, ZMAT5, MGAT5, TRAF2, NTN3, METTL25B, TAB1, MASP1

Gene list: MOK knockdown 96h HA1E
